Set: MGS282 Murine prim myotube 7d diff v 7d diff GSE10424
Species: Mus musculus
Database: Enrichr library SysMyo Muscle Gene Sets
Study: GSE10424
Set type: genes differentially expressed in disease samples or models against controls
Resource: http://sys-myo.rhcloud.com/

Down-regulated or lower (300):
Mcm4, F2r, Ddit4, Smc2, Cdt1, Timp1, Tagln2, Sec61a1, Mcm5, Tipin, Gdpd5, Tmod3, Smad7, Hells, H2af-ps2, Rasa1, Ubqln2, Fosl1, Kctd12, Man2a1, Socs2, Csf1, Tes, Csrp1, Hnrnpm,
Hmga2, Pla2g4a, Ugcg, Coro1c, Fmr1, Gadd45g, Serpinh1, Gar1, Pcbp2, Cd44, Gja1, Srsf1, Gmnn, Arhgap1, Sfxn1, Ckap2, Met, Fhl2, Itgb4, Trim28, Emp3, Rpa1, Rnf145, G6pdx, Sct,
Dnmt1, Calm2, Racgap1, Fignl1, Col4a1, Trim59, Kif11, Wdr6, Sh3bgrl, Chst2, Trip13, Col18a1, Mcm2, Slbp, Ptger4, Arpc1b, Spdl1, Cttn, Orc5, Bax, Epha2, Rcc1, Wee1, Marcks, Selp,
Cpt1a, Topbp1, Tspan6, Sgpl1, Efnb2, Clic1, Rrm2, Cdk4, Plk4, Vcam1, Kif23, Capg, St3gal1, Emp1, Kif20a, Orc6, Ccna2, Col4a2, Gnai3, Alcam, Pola1, Cdca4, Adcy7, Wipf1, Foxc2,
Fen1, Naa38, Haus3, Gclm, Cstb, Trim37, Evi2a, Myc, Pls3, Myod1, Ccnb1, Cenpk, ADSS, Lsm3, Smo, Ssrp1, Top2a, Rcn1, Birc5, Gm7809, Plp2, Tnc, Serp1, Ttk, Smc4,
Kif4, Kif2c, Ccnd1, Tspan4, Elp2, Mcm3, Rrs1, Hnrnpd, Spp1, Csrp2, Arl4c, Serpine1, Col3a1, Gtse1, Usp1, Ptgs1, Smc6, Fam91a1, Srsf2, Prc1, Snrpa1, Asap1, Thbs1, Ptpn9, Cox6b2,
Id2, Ccnb2, Prim2, Plin2, Nusap1, Flnb, Elovl5, Tubb5, Fstl1, Mest, Ak2, Klf10, Sox4, Ywhaq, Dlx1, Fam216a, Tmsb4x, Kif2a, Brca1, Cdca7l, Sec61b, Trp53, Actn4, Fscn1, Errfi1,
Tyms, Srsf9, Myl9, Ctbp2, Abracl, Cd200, Ect2, Bub1, Srm, Serpinf1, Tcf19, Snai2, Ngf, Selenoh, Arl6ip1, Rgs4, Ube2t, Rasa3, Rhoj, Mad2l1, Fkbp10, Id3, Snhg1, Ezh2, Tmem176a,
Col5a2, Txnrd1, Id1, Iqgap1, Sptssa, Slc66a3, Cdca8, Axl, Dnajc9, Myh9, Nek2, Anxa2, Ywhaz, Tpm1, H2ax, Acy1, Dok1, Cip2a, Nrp1, Pimreg, Coro1b, Basp1, Myo1b, Ccnd2, Inhba,
Gzmd, Mcpt8, Ccn4, Cnn2, Ccnf, Pdpn, Nucleolin, Crtap, Arf4, Lasp1, Prdx4, Acot7, Septin9, Xpot, Lamb1, Mki67, Epb41l2, Msn, Cstf2, Ncaph, Ahcyl1, Kdelr3, H3f3b, Cks1b, Tmpo,
Haus6, Rfc5, Aspm, Robo1, Actn1, Nasp, Lxn, Cxcl12, Cdc6, S100a10, Rrm1, Uhrf1, Plagl1, Actb, Ptbp3, Tacc3, Vegfa, Reln, Cers2, Aurka, Rbm14, Cmtm3, Ganab, Sfpq, Cdc20,
Arpc5, Rrbp1, Pabpc1, Cenpa, Prrx2, Shisa5, Ptgs2, Tk1, Gpd2, Nop58, Ugdh, Rnf149, Cdk1, Ext1, Kif22, Aprt, Rad51, Vasp, Cldn4, Ackr3, Ly6e, Dlx2, Anln, Has2, Ppib
